Set: PDE10A
Species: Homo sapiens
Database: Harmonizome dataset LINCS L1000 CMAP CRISPR Knockout Consensus Signatures
Description: phosphodiesterase 10A. The protein encoded by this gene belongs to the cyclic nucleotide phosphodiesterase family. It plays a role in signal transduction by regulating the intracellular concentration of cyclic nucleotides. This protein can hydrolyze both cAMP and cGMP to the corresponding nucleoside 5' monophosphate, but has higher affinity for cAMP, and is more efficient with cAMP as substrate. Alternatively spliced transcript variants have been described for this gene. [provided by RefSeq, Dec 2011] (NCBI Entrez Gene Database, 10846)
Link: https://ncbi.nlm.nih.gov/gene/10846
Set type: gene perturbation
Association: gene-gene associations by differential expression of gene A following perturbation of gene B
Measurement: gene expression by L1000 assay

Increased expression (250):
RPS4Y1, PTGS2, CXCL8, MX1, ASS1, LTF, TGFBI, ZIC1, IFIT1, DHDDS, PRR7, AMDHD2, ADI1, TXNDC9, IFI6, ISG15, CXCL14, FABP1, UCP2, VEGFA, OLFM4, LCN2, E2F2, AKR1C2, CHN2,
AGT, PSMB9, CFB, ATF3, EIF1AY, KDM5D, RB1, AKR1C1, MSRB1, SLC4A4, STC1, FCGR3B, IFI27, CNPY3, FLNC, ZBTB18, DDIT3, HSPA1A, DKK4, LGR5, SPON2, HCP5, LEF1, PENK, SERPINA1,
ALG5, PSMB8, TFPI2, ADAMTS1, PF4, HMGCS1, ABCC4, CHMP4A, PPBP, H2AZ2, MGMT, IFI44, AQP3, LPAR1, ABCB1, IFIT3, SLC7A11, NVL, TIMM9, LIMCH1, EDN3, GGH, CSRP2, PPP1R2, IL13RA2,
MXRA8, RGS5, TM4SF1, BIN1, F3, CUTA, FRZB, G0S2, PIP, GREM1, ADM, MCAM, CCL20, DBN1, METTL5, SNHG32, ITIH5, ELOVL5, PLPPR1, COL6A2, NRIP3, RNH1, USP3, ANAPC13, F12,
FGL2, CALML3, HOMER2, QDPR, PTP4A3, MAB21L1, UROD, CXCL5, PBK, NEK3, PLP2, CXCL1, PCCA, LORICRIN, NEFH, HSPA6, ITPRID2, BIRC2, SLC12A2, CLCA1, GUK1, DEGS1, FCGBP, LMO2, GLA,
SRGN, MAOA, VWA5A, NKX3-1, IFI35, DNAJC8, RTN2, MYO1C, FOXF1, SLC26A3, COG2, HMOX1, REEP1, MAB21L2, PRAME, TRIM8, IRF7, PRDX2, DEFA5, FXR1, DACH1, STAT1, LRP4, CDKN1A, ACSBG1,
NIBAN1, CHRNA3, IL18RAP, UBE2E3, CLCN4, ODC1, TECR, RELN, OAS1, TTC1, PGGHG, EXOSC8, HLA-C, EPHB2, INHBB, NSA2, BTN3A3, SCAND1, DIPK1A, ZEB1, RNF167, ALOX5, ORC4, TWF1, TPPP3,
SV2C, PHF11, ERBIN, CD320, TNFRSF12A, NELFE, SORD, KRT23, GRN, LY6E, TPST2, MMP3, CKAP2, UTP14A, CDH2, INSM1, SPRY2, ANGPT2, RNF5, GBA1LP, GPC3, COL1A2, SEC14L2, ATP6V1E1, PROM1,
MRPS30, NHS, PFN2, IFI44L, SMAD2, ABHD6, UCHL3, COL9A2, PPP2R3C, QPRT, CDHR1, COCH, MCUR1, IL6, SLC38A1, PCOLCE2, GLRX, BBLN, NEU1, SLC25A46, TIMP4, NGRN, CD1B, CX3CR1, TYRP1,
KCND3, TRIP4, GPX2, GCLM, TUBB2B, BID, CDC5L, RACGAP1, PARP8, SLC1A1, ZNF148, XPO4, FIS1, PCYT2, BASP1, ATP2B1, YPEL5, UGT2B28, STC2, ABHD2, RFXANK, AFP, NSL1, TMEM140, CREM

Decreased expression (250):
XIC, WASHC4, CLDN10, CXCL12, SIRT3, PBX1, MEF2C, SERPINB9, TFAP2C, FABP4, CTNND1, LTA4H, EREG, SPRR3, COL5A2, GAS1, NLRP2, PTGIS, DAPK1, XYLT1, SCNN1A, HPGD, EHD3, SPINT2, PEG3,
NFKBIE, SPRR1B, SRSF1, KRT13, SFRP4, GSTP1, GPNMB, CCP110, BLTP2, BLNK, HOPX, CEACAM5, ALDH1A1, GUCY2C, WT1, SIRPA, ZDHHC13, IMPA2, MS4A1, CEACAM6, AGR2, TNNT1, TCF4, KRT6A, GATM,
NOTCH2, CXCL13, ARHGAP17, MUC5B, TRAM1, MYO5C, CYFIP1, PEG10, DMXL2, FAM3C, THBS1, PHACTR2, CDS1, RAB11FIP1, SIAH2, CCNA2, SPRR1A, ZNF185, PHLDA1, ANXA10, TLCD3A, FEZ1, FMO2, COL10A1, C7,
GDE1, NUDT21, SYT1, NAP1L3, EIF5, DHRS3, OPN3, CILP, CD200, RFTN1, CRCT1, COL4A3, NPIPB3, NAP1L2, L3MBTL1, TFF1, MSANTD2, TAGLN, RGS13, ALDH3A2, MTMR11, PBX3, ID1, VCAN, KCNN4,
NANOG, GULP1, EIF4A1, PLAGL1, DDX3X, PAK1, PEA15, INAVA, CLDND1, NR2F2, ECHDC2, KDM6A, DLK1, UPK1B, EPCAM, TFEC, FBXL7, KRT7, RAB25, IGLL1, PAPSS2, CPT1A, LDB2, TSPYL4, PLS1,
IL18, PRKDC, CRABP2, MDFIC, TMPRSS11D, CDK14, GREB1, TRAK1, EPS8L2, TLR4, GSTA1, CRNN, MARCO, AUTS2, PNPLA6, VNN1, FGFR3, TMPRSS11E, FXYD3, JADE3, MAP3K9, MCOLN1, FXYD6, FBP1, TIMP3,
ACTA1, SPINK2, ELF5, SPRR2B, TFCP2, SRC, ATP8B4, SCEL, HTR2B, PRSS8, CADPS2, RBBP4, TOX3, POLG2, DPYD, LMCD1, ZNF589, STON1, DICER1, ZCCHC14, SELENOP, CSRP3, RHCG, PCYOX1L, GRHL2,
PER2, GALNT14, POU2AF1, PWWP3A, OCRL, ST6GALNAC2, TMEM176B, PLSCR4, PRSS3, RPS6KA2, CPE, CLEC11A, ALDH1A3, PLS3, EPAS1, ZNF750, MLPH, CCK, CD40, NPR3, ZDHHC11, PDLIM5, HOXC6, MYO6, ZNF512B,
ADAM28, PLAU, ETS2, CALD1, UNC13B, NCK1, OLFM1, PITX1, PPL, UBA6, ID4, EPHA1, CD81, PAK3, SNX5, CDK5R1, YWHAH, GABRP, TACSTD2, CPD, CXCL9, PRDX1, PLD3, GCNT3, C1R,
SLC9D1, CDH11, RASA4, LGALS2, CCL19, SLC25A24, ARFGEF1, NCOA3, NTS, GPI, ESRP2, ADORA2B, LMNB2, NEK9, SERPINB3, GNAO1, CYP2B6, TRA2A, LGALS13, CCN2, DSG3, ZNF652, COL11A1, PASK, B3GNT2
